BRD-K26664453_-666_A673_6.0_h_10.0_um
Homo sapiens, Harmonizome dataset LINCS L1000 CMAP Signatures of Differentially Expressed Genes for Small Molecules

Set type: small molecule perturbation
Association: gene-small molecule associations by differential expression of gene following small molecule perturbation
Measurement: gene expression by L1000 assay

Increased expression (68):
1060P11.3, AARS1, ABHD4, ADAMTS5, ANXA3, APOD, ASNS, AZGP1, BCL6, BTG1, CCL5, CCN2, CCND2, CCPG1, CD55, CDKN1B, CLDN8, COL15A1, CXCL13, CYP1B1, DDIT3, EDEM1, FHL2, FKBP11, GABRP,
GALNT7, GDF15, HEPH, HERPUD1, HNRNPD, HSPA13, HSPB8, IRS2, JCHAIN, KLF4, LTF, MGP, MMP7, MYLK, NEAT1, NIBAN1, NUDT9, NUPR1, PAPSS2, PEG3, PLAAT3, PLBD1, PLPP1, RAB11FIP1, RBM47,
RGS1, RRAS2, SEC14L1, SINHCAF, SLC2A3, SORBS2, SPRY1, SPTLC2, STAR, TFPI, TNS1, TPM1, TXNIP, VAMP1, WDTC1, XBP1, ZBTB16, ZBTB35

Decreased expression (47):
ACAT2, AHNAK2, ANXA1, CASP1, CAST, CDC25B, CLN5, CPB1, CPE, CXCL14, DNAJB1, ESR1, FABP4, FABP5, GPX1, HMGB3, HRH1, HSPA1A, IER5, ISG15, ITGB1BP1, LOC100505650, LYPD1, MFAP5, NAT1,
NME1, NOP56, NSG1, NUP62, PAEP, PAFAH1B3, PLPBP, PRKACB, PSRC1, RAB5IF, RHOB, RRS1, SCD, SCG2, SDC1, SELENOW, SST, TFPI2, TUBB3, TUBB4B, TXNDC9, YWHAB
